Organism: Homo sapiens
Source: Enrichr library LINCS L1000 Chem Pert
Set type: genes differentially expressed after treatment with a drug or compound
Resource: https://clue.io/

Up-regulated or higher (35):
- AGR2 (anterior gradient 2, protein disulphide isomerase family member)
- ALDOC (aldolase, fructose-bisphosphate C)
- ALOX5AP (arachidonate 5-lipoxygenase activating protein)
- BEX1 (brain expressed X-linked 1)
- C4BPA (complement component 4 binding protein alpha)
- CACNA2D2 (calcium voltage-gated channel auxiliary subunit alpha2delta 2)
- CDK5RAP3 (CDK5 regulatory subunit associated protein 3)
- COL1A1 (collagen type I alpha 1 chain)
- CXCR4 (C-X-C motif chemokine receptor 4)
- DEFB1 (defensin beta 1)
- ENO2 (enolase 2)
- EPHX1 (epoxide hydrolase 1)
- FLOT1 (flotillin 1)
- FUT8 (fucosyltransferase 8)
- GADD45A (growth arrest and DNA damage inducible alpha)
- HERPUD1 (homocysteine inducible ER protein with ubiquitin like domain 1)
- HSD17B11 (hydroxysteroid 17-beta dehydrogenase 11)
- IER3 (immediate early response 3)
- LOC100272216
- NRN1 (neuritin 1)
- NUCB2 (nucleobindin 2)
- PAN2 (poly(A) specific ribonuclease subunit PAN2)
- PHGDH (phosphoglycerate dehydrogenase)
- PON3 (paraoxonase 3)
- PRUNE2 (prune homolog 2 with BCH domain)
- PTPN6 (protein tyrosine phosphatase non-receptor type 6)
- RAP1GAP (RAP1 GTPase activating protein)
- RFX5 (regulatory factor X5)
- RNASE6 (ribonuclease A family member 6)
- RPS4Y1 (ribosomal protein S4 Y-linked 1)
- SERPINI1 (serpin family I member 1)
- SFTPB (surfactant protein B)
- SH3BP5 (SH3 domain binding protein 5)
- SOCS2 (suppressor of cytokine signaling 2)
- SPATA20 (spermatogenesis associated 20)

Down-regulated or lower (38):
INPP4B MT1F CHN1 TFRC F2RL1 MYC C6orf62 CCL19 XIST MME CTSK G3BP1 MT2A FABP5 TUBB6 IGHM PRKCD GNAI1 MT1M KCNN4 ZFP36L2 GPRC5A RGS2 SERPINE2 MMP9
ENO1 MT1HL1 PUS7 MT1G ID3 MT1E MT1H EFEMP1 RAD23B KLK6 MREG MT1X LOXL1

Gene list: LJP006 MCF7 24H-dasatinib-10
